Organism: Homo sapiens
Source: Enrichr library LINCS L1000 Chem Pert Consensus Sigs
Set type: genes differentially expressed after treatment with a drug or compound
Resource: https://maayanlab.cloud/sigcom-lincs/#/Download

Up-regulated or higher (244):
ACP5, ACTA2, ACTR10, ADIRF, AHR, AK4, ALOX15B, ANKRD46, ANPEP, ANXA11, ANXA4, AP3S1, AQP9, AREG, ATF1, BET1, BEX4, BGN, BTG3, C1D, C1QA, C1QB, C2CD2, CA2, CAPZA2,
CASP8, CCNB1IP1, CD59, CDC42EP3, CDKN3, CETN2, CFB, CFI, CGRRF1, CHI3L1, CHIC2, CIAO2B, CITED2, CLIC5, CMC2, CNIH1, COL3A1, COMMD10, COMMD8, COMP, COPE, COX7A2L, CRIP2, CRYZ, CSNK2B,
CXCL10, CXCL12, CYB5A, CYP4B1, DAPK1, DCK, DCN, DCXR, DNAJC15, DYNLT1, EAPP, EFEMP1, EIF1AY, EIF1B, EIF3H, EIF3I, EIF3M, EIF4E2, EIF5A, EMX2, ENG, EREG, ESD, FAIM, FAP,
FGG, FGGY, FKBP1A, FKBP1B, FOLR1, FOXD1, FXYD2, FZD6, GADD45A, GAMT, GAS2, GGH, GLS, GNG10, GOLT1B, GSTO1, GTF3A, HIKESHI, HLA-DQA1, HOPX, HOXB2, HSD11B1, HTR2B, HTRA1, HYAL2,
ICAM2, ICAM3, IFITM2, IFITM3, INHBA, ISLR, ITGAE, JPT1, KDM5D, KLK5, KLK6, KRT14, KRT7, KYAT3, LACTB2, LDB2, LPAR6, LRRC17, LSM1, LSM2, LSM6, LTBP2, LY96, LYPLA1, LYRM4,
LYZ, MAD2L1, MAL, MALL, MAPK1IP1L, MARCKSL1, MAT2B, MBIP, MED21, MED28, MLF1, MMADHC, MME, MMP1, MNAT1, MOCS2, MOSPD1, MRPL13, MRPL2, MRPS18B, MRTO4, MS4A4A, MSLN, MSMO1, MSR1,
NNMT, NPY1R, NR2F1, ORC1, ORC4, OXA1L, PAK1IP1, PCK1, PDCD10, PDGFC, PDGFRA, PDZK1, PECR, PEX2, PFDN5, PHLDA1, PLAT, PLBD1, PLPP3, PLS3, PNO1, POLB, POLE2, POLR1D, POP4,
PPID, PPP2R3C, PRPF4, PSMA6, PSMF1, PTGIS, PTX3, RAB32, RAD1, RAPGEF5, RARRES2, RGCC, RIDA, RNASE1, RNASE6, RNF167, RNF5, RPA3, RPS4Y1, RPS5, RPS6KA2, RSL1D1, S100A14, S100A7, S100A8,
S100A9, SAMSN1, SAR1B, SCNN1A, SERPINB2, SKAP2, SKP1, SNAI2, SNRPB, SNX10, SPRED2, SPTSSA, SRGN, SST, TAGLN2, TCEAL9, TCF21, TFPI, THBS1, THBS2, THY1, TIMM9, TM4SF1, TMEM126B, TMEM14B,
TMEM165, TMEM176B, TMEM38B, TMEM47, TNFAIP8, TPGS2, TPM4, TRAPPC4, TSPAN4, TSPAN6, TXNDC9, TXNL1, UXS1, VAMP5, VCAM1, VSIG4, WDR7, WT1, ZNF264

Down-regulated or lower (242):
ABCA5 LTBP3 TBL1X GOLGA8A FLNA MLPH SNX1 NOTCH2NLA CNR1 TNIK NKX2-2 GOLGA8H PCDH9 CSRP2 IGSF1 DEGS1 KPNB1 GSN SYT17 KHDC4 AGAP1 APOD MTCL1 DHRS2 CHD7
CLCN3 LONP2 AMACR CARMIL1 CHFR KDM3A MKNK2 SMARCC2 IGFBP5 LYST HDAC6 PLCB4 CDK5RAP3 AKR1B10 KDM7A PTCH1 SNCA NTS ADAM10 HECTD4 DUSP5 ZC3HAV1 SYT1 WSB1 NELL2
ARGLU1 CHD4 SLC25A13 SORD SLC35D1 BTG2 JMJD1C TCF20 TFF3 SAMD4A EPB41L3 NCAM1 COL7A1 OLFM4 P4HB MCM3 OGA RBM5 PLAC8 CX3CR1 NTRK2 TCN1 CDC25A S100A10 PGGHG
MED1 PIP HACD3 DNMT1 CSAD PAX5 PTP4A3 ROBO1 PDZK1IP1 PILRB DNAJB6 HSPA5 AKR1C3 TNC STC1 ACTG2 CXCL1 CHMP4A TPBG LONP1 NME3 AGR2 ZNF395 SRRM2 KTN1
CUX1 SLC39A6 COBL FCGBP ACADVL IGFBP2 PSMD4 GCNT1 GSDMB IFI44L SCRIB CES1 TARBP1 INSR DST TUT7 CYBA DCLK1 SPOCK1 TENT5A TFPI2 MMP7 DDX17 CEMIP2 PRKCB
HACD1 TF AMDHD2 ABLIM1 SLC38A1 KBTBD11 RSRP1 TFF1 PAN2 SLC7A5 PAQR6 MATN2 CTBP2 NSUN6 CXADR CHRDL1 PIGT POU2AF1 CXCL5 CALML4 MYO6 NPIPA1 TMC5 SLC7A11 ARL4A
LPP RALGDS SCGB2A2 SPEN PRUNE2 UPF3A SPTBN1 SVIL BRD2 MPDZ NRCAM TSPAN8 BASP1 PFKFB3 TIMELESS ANKLE2 GALNT7 SCAF4 CBX6 PURA TGFBI SCAND1 TPR CHST2 ABCC5
CXCL8 TP53BP1 MSL1 ABL1 EIF4G1 ZC3H11A TAOK3 MX1 DDX42 CDK19 NR3C1 MSX1 LRP4 IKBKE ZMYND8 HEY1 FHL1 FXYD3 NAV2 AHNAK SETD5 LIMCH1 TRPM4 TGFBR3 CRELD2
TIMM22 SYNE2 HSPB8 DLD METRN PLPP2 PAK1 TPD52 ENTPD4 IQGAP1 SFRP1 XPO7 ADCY9 NUDT4 SLC26A2 AKR1C1 HIP1R ARHGEF6 RABEP2 JAG1 TBX3 ZBTB18 MID1 NVL SCG2
PEG10 PDIA4 GNA11 USP47 CNPY2 AKR1C2 IRS2 CDC25B PTPRZ1 EEIG1 CREB3L2 TG SLC12A2 ADM COCH HSPA2 SYNM

Set: Eprobemide
